Organism: Mus musculus
Source: Enrichr library Gene Perturbations from GEO
Set type: genes differentially expressed after knockdown, knockout, mutation or overexpression of the named gene
Resource: http://www.ncbi.nlm.nih.gov/geo/

Up-regulated or higher (311):
Sirpb1a, Krt76, Vnn1, Ocln, Adgrd1, Shank3, Smagp, Calhm6, Mt2, AU021092, Slc44a4, Agtr1a, Eps8l2, Hes1, 2310030G06Rik, Aif1, Slc43a1, Krt18, Trim10, Ctsj, Dennd2b, Efnb1, Adcy4, Vps37d, Rgl3,
Itpr3, Ecm1, Col16a1, Apbb1, Rimkla, Crb3, Vegfd, Gm11545, Pabpc1l, Nrarp, Apol7c, Susd2, Tead2, Slc11a1, Myct1, Gm8221, Esrp1, Gsdmc, Eno2, Pir, Kcp, Serpinb9g, Fcer2a, Pygm, Ypel4,
Apof, Ppbp, Gm13262, Bex4, Fbxo2, Hsd11b2, Cdcp1, Gm17767, Gsdmc2, Uba7, Hba-a2, Ntf5, Kel, 2210411A11Rik, 2200002D01Rik, Nek5, Arrdc3, 9530082P21Rik, Rsad2, Ak7, Adcy6, Plpp1, Calml4, Gjb2, Zfhx3,
Sowaha, Cbr2, 6720407P12Rik, Nrtn, Ptcra, Vnn3, Ccdc184, Plvap, Cyp2s1, Clca1, Cdk14, Sfxn5, Ly6a, Parm1, Arl6, Glt28d2, F2rl1, Plek2, AU042950, Mpzl1, Ankrd35, Pacsin1, C1s1, Sprr1a, N4bp3,
Pcolce2, Naprt, Ifit2, Hnmt, Tmem37, Tex15, Hsbp1l1, Eppk1, Arg2, 3300002P13Rik, Trpc6, Elmo3, Cdkn1c, Arhgef5, Mmp9, Rhoc, 6330412A17Rik, Nrn1, Bcl6b, Septin4, Cp, Mpz, Fstl1, Rprm, Enkur,
Styk1, Pfn2, Bik, Apol8, Pdgfb, Grhl3, Rhbdf1, Exoc3l4, Aqp1, Col4a5, Ces2g, Adam33, Ca11, Gpr4, Ftx, Ifit3, Ppm1j, Abcc3, Sall2, Adh7, Serpinb5, Fhip1a, Ifnlr1, Serp2, Aox4,
Celf5, Mst1r, Triqk, Foxa3, Tmem151a, Bcl6, Ptpn14, Cdkn2a, Ephx2, Il18bp, Gipc2, Hmgn3, Gm17690, Gata3, Slc67a1, Tnnc1, Paqr4, B4galt4, Rbpms2, Best1, Hes7, Fam110c, Ooep, Hspa12b, Chac2,
Slc34a3, Slc16a9, Hacd4, Clu, Spic, Mageh1, Actr3b, Mxra7, Fam131a, Epcam, Mpzl2, Pdzk1ip1, Ttll7, Muc1, Ifit1, Tspan8, Tie1, Ube2l6, Lyve1, Ctnnal1, Slc4a1, Epha8, BB557941, Tcfl5, Gpc4,
Gprc5c, Myh14, Acot1, Slc18b1, Cldn6, 1110002E22Rik, Oas2, Snca, 4930406D14Rik, Cldn7, Adra2b, Fgd5, Olfm2, Lrrc34, A730089K16Rik, 6430553K19Rik, Pla2g4c, Cyp4x1, Nyap1, Wnk4, Map1a, 5430421B17, Aox1, Cerkl, Gsdmc4,
Dsc2, Naaa, C1rb, Slc6a3, Ldhb, Tek, Ifi27l2a, Akr1b8, Enpp5, Il15, Sult5a1, Spire2, Spib, Prg4, Ifit1bl1, Glis3, Tulp1, Pls1, Itgb4, Ifit1bl2, Gxylt2, Rtp4, Il18, LOC100504348, Shisa4,
Dsp, Rab13, D18ERTD232E, Gbp2, Cd300lg, Amigo2, Slc40a1, Ovol2, Mpp2, Oasl2, Mapre3, Mmp2, Pdk4, Rai2, Ly6i, Fam241b, Cracr2b, 4833419E13Rik, Rsph9, Rilp, Cldn4, AI844869, Slc16a2, Hbb-y, H2bc23,
Sel1l3, Slc6a20a, Aldh1a1, Pde9a, Tppp3, Cxadr, Rtkn, Acox2, Apoe, Cbx7, Chi3l1, Gbx2, Cnksr1, Klf12, C2, Sh3bgrl2, Irf6, Paqr9, Hmces, Trim47, Fut2, Tm6sf2, Nap1l3, Ptges, Unc5cl,
Qpct, Grb7, Ckmt1, Panx2, Notch3, Ctsr, Wscd2, 2810416A17Rik, 4930447F24Rik, Tubb1, Fn1

Down-regulated or lower (288):
Prg2, Slc22a3, Srm, Gab3, Il1rl1, Csrp3, AI661384, Itgb2, Ccl3, Cdca7, Tlr13, Dscc1, Il1rn, Gzme, F2rl2, Iglc2, Adtrp, Ccn3, Pcdh7, Ocstamp, Gas7, Scin, 2610007B07Rik, Ctla2a, Slc45a3,
Mylk3, Slpi, Trgv3, Cdk6, Trgv1, Aldh1l2, Orm1, Epcip, 4930519L02Rik, Cldn11, P2ry14, Txk, Smc2, Sell, 4933424M12Rik, Mcpt2, Il1r2, P2ry6, Adamts20, Adora3, Abtb2, Il31ra, Angptl6, Ccn6, Cth,
AI120166, Mgam, Trem1, Gzmb, Sla, Ccr2, Tipin, Sv2c, Plaur, Ccr1, Camp, Pdpn, Ngp, Ear12, P2rx3, Rem2, Bub1, Il22, Ccl2, Cd34, Fignl1, Ccl12, Tdrd5, Arg1, Sec16b,
Spc24, Tgm2, Mmp8, Gemin4, Fcgr4, Shcbp1, Esm1, Serpinb1a, Lpl, Wdr89, Oit3, Gpr65, Loxl2, Tnfsf14, Ccl17, Xdh, Rab44, Adam19, Cotl1, Trgv4, Rgs1, Rab33a, Ear2, Crisp1, Igfbp5,
Egr2, Cd300ld, Pbk, Tasl, Pou2af1, Iglc3, Neil3, Gzmd, D12Ertd123e, Clnk, Cdc42ep2, Cdh17, Cst7, Fancb, Espl1, Il12a, Gm5547, Esco2, Epx, Pole, Trf, Alox5ap, Havcr2, Gzma, LOC433053,
Ca4, H2-Ob, Lyar, Cyp4a12a, Fcgr2b, Hopx, Nucb2, Ly86, Adgrg3, Retnla, C5ar1, Hdc, Ccl4, BC035044, Igkv6-23, Adgre1, Il2ra, Tnfrsf9, Nop56, Mcm3, Sgo1, Gpr34, Nlrp6, Il1a, Icos,
Il7r, Ms4a3, Gpr35, Rad51ap1, Lin28a, C030013G03Rik, Elane, Pram1, F13a1, Mcm2, Rad51, Tespa1, A930007I19Rik, Pilra, Gzmc, SIGLEC5, Cma1, Rnase2a, 5830453J16Rik, Klrd1, Emilin2, Crispld2, Igha, Pcsk9, Cd3e,
Asf1b, Ltf, Kif4, A130038J17Rik, Ramp3, Cmtm3, Prom1, Spaca9, Cd300lb, Cd86, Pla2g7, Siglece, Mcm7, Serpinb2, Bcat1, Muc13, Mzb1, Bex6, Fcgr3, Nuf2, Gm19434, Depdc1b, Olr1, Stfa2l1, Cd33,
S1pr3, Dtx4, Clspn, Treml1, AI447881, Syne3, Jchain, Tk1, Il10, AF251705, Mir17hg, Gal, Mcemp1, Il4, Ptger3, Vmn2r84, Ube2t, Anxa3, 4930463O16Rik, Nkg7, Pdcd1, Zfp819, Tlr7, Cenpi, Lig1,
Prg3, Itk, Ear1, 9430037O13Rik, Ncapg2, Igkv15-103, Oosp2, Tifab, Cpa3, Ear3, Aurkb, Stil, Wfdc21, Pilrb1, Slc41a2, Ptger2, Itgax, Hgf, Csf2rb2, Kntc1, Tfpi2, Id2, Igkv8-30, Aqp8, D8Ertd56e,
Fpr1, Klra2, Crtac1, Pxdc1, Mad2l1, Dusp6, Ctla2b, Mcpt-ps1, Ddah1, BC100530, Lipg, Dntt, Kmo, Mmp12, E330020D12Rik, Khdc1a, Gbp8, Trem3, Mmp13, Bcl2, Afg2b, Myc, Ctsg, F7, Sucnr1,
Mpo, Sh2d1b1, Hsd11b1, Shisa2, Adora2b, Itgal, Gins2, Atp8b4, Slc24a3, Etv5, Cd244a, Nup85, Tph1

Gene list: Mecom OE mouse GSE34729 sample 1428
Study: GSE34729
